# Genes Down-Regulated In CAG Length-Dependent Genes In 2 Mon Mouse Liver PMID26900923

Organism: Homo sapiens
Source: Enrichr library HDSigDB Human 2021
Set type: gene signatures collected for Huntington's disease research
Resource: https://www.hdinhd.org/

Genes (87):
ABCB1 ACE2 ADAMTS13 ADAMTS2 ADAMTS7 ADAMTSL1 ANGPTL2 APPL2 ARAP2 ARHGAP6 ARHGEF16 BMP5 CADM1 CBX7 CDC14B CDC14C CDK14 CDS2 CEP68 CHD2 CLASP2 CNN3 DCLK3 DCN DIPK1A
ECM1 EDNRA EFEMP1 EMP2 EPB41L1 FBLN5 FGD4 FGFR2 FHL1 FNIP1 GABRA3 GPC6 GSN HHIP HTT JADE1 KLF12 KLHL24 KTN1 LAMA2 LNPEP LUM MAP3K21 MARF1 MED12
MINDY2 MINDY4 MS4A4A MS4A4E MTMR11 NARF NGEF OGN PACS1 PAM PBXIP1 PDGFRA QSER1 RAB3D RASSF6 RBMS3 RNF152 RUFY3 SAA1 SAA2 SCD SESTD1 SETBP1 SGCE SGMS2
SLC4A9 SMIM1 SPRN TBX20 TCAF1 TGFBR3 THBS2 TMEM51 TNC TNRC6A TNS3 TSC1

Study: PMID:26900923
